Gene list: AA-62-JP26_0.1uM
Species: Homo sapiens
Database: Harmonizome dataset NIBR DRUG-seq U2OS MoA Box Gene Expression Profiles
Description: Dose=0.1uM, (7R)-2-amino-7-[4-fluoro-2-(2-methoxy-1,3-thiazol-4-yl)phenyl]-4-methyl-7,8-dihydro-6H-pyrido[4,3-d]pyrimidin-5-one, Heat Shock Protein 90 (hsp90) Inhibitors targeting HSP90AA1 (Novartis, 57462510)
Link: https://pubchem.ncbi.nlm.nih.gov/compound/57462510
Set type: drug perturbation
Association: gene-drug perturbation associations by differential expression of gene following drug perturbation
Measurement: gene expression by RNA-seq

Increased expression (2):
- HSPA1A (heat shock protein family A (Hsp70) member 1A)
- SLC35G2 (solute carrier family 35 member G2)

Decreased expression (2):
TTC39C TMEM205
